SLC47A1
Homo sapiens, Harmonizome dataset LINCS L1000 CMAP CRISPR Knockout Consensus Signatures

solute carrier family 47 member 1 (NCBI Entrez Gene Database, 55244)

Link: https://ncbi.nlm.nih.gov/gene/55244
Set type: gene perturbation
Association: gene-gene associations by differential expression of gene A following perturbation of gene B
Measurement: gene expression by L1000 assay

Increased expression (249):
RPS4Y1, S100A9, S100A8, HSPB1, SAMSN1, ALOX5AP, NTS, IGFBP2, ARG1, CTSG, ACAT2, GPM6B, ADD3, CHN1, ARID4A, CAV1, GATM, BCHE, HS2ST1, TMEM45A, CRABP1, S100A7, IFITM2, KRT1, CASP1,
PTPRZ1, EIF1AY, CXCL14, GRB7, GGH, PRUNE2, RAPSN, SELENBP1, IFITM1, LAPTM5, RNASE2, CLC, STOM, NETO2, AQP1, RNASE6, S100A12, NUCKS1, TYRP1, SRGN, DEFA4, HBB, PECR, LYVE1, PCK1,
OPHN1, CD69, CD36, IFITM3, DHFR, PDE4B, LGALS13, FCGR2B, SNX7, SLC75A1, LCP1, IDH2, ELANE, EREG, CSGALNACT1, CLEC2B, BCL2, CEP70, AK4, PLP1, MS4A3, HSDL2, PITX3, SLC6A8, HADHA,
NREP, ACKR3, NID1, METRN, DCXR, GYPC, ALDOC, PKIA, AIMP1, AQP9, CSRP2, FCGBP, APOC2, CA12, LPAR6, RNASE1, CPA3, MTHFD1, ERAP2, NEIL3, DLEU1, ADGRA3, CLEC5A, CFI, FGFR3,
FCN1, LANCL1, SCD5, GLO1, HPF1, DNAJA3, KDM5D, SAP30, PPP1R3C, LORICRIN, ZNF395, SERPINB3, NME4, CNN3, SRD5A1, CLCA2, PRIM1, MAOA, ERAP1, SERPINB9, PDIA3, DLGAP5, KIF20A, SELL, NSG1,
GUCY1B1, CD200, LAPTM4B, LTBP1, MMP8, BCL2A1, BCL11A, POLE2, SV2A, PTPRC, CYP4F3, ALOX5, CDCA4, SPARC, SPC25, HERC5, SLC16A1, DDR2, SHCBP1, LAGE3, MT1HL1, LMNB1, MCTP1, SCD, DPYD,
CRELD2, CD48, CETN2, LARS1, HAL, SLC2A4RG, GANAB, OXCT1, CSTA, MNDA, FTO, LYZ, HILPDA, BPI, KIF15, RRM1, HAT1, VSIG4, LMO3, CD53, CCNF, SERPINB4, TUBA1A, PRTN3, DEK,
LAIR1, WNT5A, FABP5, FAR2, BIRC5, GINS1, MAL, B3GNT1, MT1X, SERPINE2, LTA4H, CEBPA, HEY1, EPHB2, REG3A, OLFM4, SSBP2, NES, CTSS, RLIG1, KCNMB1, PAH, FOXF1, RBM8A, CEACAM8,
SMARCD2, MDFIC, HMMR, PRG2, ADAT1, GLIPR1, LAMA4, CYBB, FZD6, BHMT, CST7, PRKACB, RCBTB2, MPO, MXI1, TPX2, PSRC1, HP, RNASE3, GGCT, SALL2, BMX, CXADR, CYP1A2, MLEC,
LAMP3, SPRR1B, LTF, SLC47A1, VKORC1, MCM6, HELLS, PSIP1, GIMAP4, KLK8, RPA3, PLK1, GMNN, ANXA6, CENPE, BBOX1, GPR183, SRP9, SLC17A3, PCOLCE2, PLPBP, RNF144A, MT1H, TMT1A

Decreased expression (249):
HSPA1A, ADO, SPRED2, AGR2, KRT19, TSPAN8, EGR2, EGR1, ASNS, AMIGO2, TM4SF1, DUSP5, KRT18, TIMM17B, KRT7, SPINK1, PLAAT3, SFRP4, TFF1, RBM47, BIK, EPCAM, CCN2, AMDHD2, H2BC12,
NPY1R, ASPN, CD55, TSPAN13, MMP1, CDKN1A, DHRS2, MAP7, GPRC5A, XIC, DYNLL1, QPCT, GATA6, DCN, MFAP5, GADD45A, SGK1, FIS1, NRBF2, HSD17B2, S100A10, MBOAT7, HSPA6, LAMB3, TIPARP,
AREG, PERP, MYC, INHBA, MSMB, FHL2, HSPH1, PHACTR2, SPATA20, MICAL2, CST1, AKR1C2, TXLNA, APOD, SLC38A1, EMP1, CCND2, PHLDA2, CHIC2, IFI27, COL16A1, DNAJB2, MYO6, WDR45, MUC5B,
MIR22HG, POSTN, INPP4B, PRKCZ, ATF3, TGM2, IL6, GOLGA8A, NEAT1, PDHX, GNAS, AKR1C3, ELF4, LAMC2, LUM, IER5, PALLD, ARPP19, PPP1R15A, SMAD7, BTG2, PLPP2, COL10A1, PDGFRA, STC2,
SLC20A1, ISLR, TSC22D2, JMJD1C, ABCC3, IRS1, RHOD, COL15A1, COL1A1, KRT8, INHBB, COL11A1, GCNT3, IL32, TAGLN, PEG10, NID2, COMP, PDE4DIP, MVP, CDC34, TTC39A, TCF4, SPINT2, ANKRD10,
SOX4, ABHD4, POLDIP2, RAB9A, H2AC6, TPP2, AKR1C1, CCNA2, DKK1, FILIP1L, SH3BP4, GEM, HMOX1, C3orf52, SH3GLB2, LAMA2, GSN, PRSS23, PLK2, DNAJB1, GABARAPL1, PDGFC, SLCO4A1, TFF2, KLHL24,
PDLIM5, STX3, PXDC1, SLC31A2, ALDH1A1, TAX1BP3, MAFF, EEF1A2, SLC19A2, LBH, MAGEA3, COPG1, GLRX, STK39, UBA1, ANXA5, TMEM135, MDK, HTR2B, KLF4, PICALM, ETNK1, THBS2, TESC, JAK1,
ATP1B1, RABAC1, PLXNB2, CXCL2, DNAJC6, ASS1, LYN, STK26, FBLN5, AEBP1, CHAC1, KDM6A, DDX3X, EPHA2, ME3, PPIF, NR4A1, LRRC15, ISG20, JUNB, TNNC1, PINK1, H2BC5, PMAIP1, SLC7A11,
CKS2, ZBTB35, NDUFV1, OSBPL10, PSME4, RABGAP1L, SHTN1, CDK16, SPRY2, IRF7, CUX1, PHYH, MYRF, ZNF83, FUCA1, PCDH9, GNA11, DUSP10, CXCL8, SERPINA5, DUSP14, CTSZ, PPFIBP2, IRS2, KIAA0040,
RUNX1, GOLGB1, CLDN7, ZMAT3, PLK3, G0S2, LTBP2, CEL, SUSD6, FMOD, AMOTL2, PRSS8, ELL2, EOLA2, C2CD2, OFD1, CACNA1D, IGF1R, SERPINA1, FOXG1, CLDN4, NEU1, VAMP8, CRISPLD2
